# Sox9 OE mouse GSE34060 sample 2743

Organism: Mus musculus
Source: Enrichr library Gene Perturbations from GEO
Set type: genes differentially expressed after knockdown, knockout, mutation or overexpression of the named gene
Resource: http://www.ncbi.nlm.nih.gov/geo/

Up-regulated or higher (361):
2310067E19Rik, Abcd3, Actg1, Actn4, Adamts1, Adgrg6, Adgrg7, Afdn, AI503316, Akr1a1, Alcam, Aldoc, Ambp, Amy2a4, Amy2a5, Anapc13, Ankrd1, Anp32a, Anxa13, Anxa2, Anxa3, Anxa4, Anxa5, Aplp2, Apoc1,
Apoe, App, Arl1, Arl6ip1, Arpp19, Atf3, Atp1a1, Atp1b1, Atp5if1, Atrx, B4galt6, Bag1, Bcap31, Bche, Bex1, Bex3, Bicc1, Bkgd, Bmpr2, Btg2, Ca8, Cadm1, Calm2, Calu, Canx,
Capns1, Capsl, Cpb1, Carmil1, Cat, Ccdc198, Ccn1, Ccnd1, Ccser2, Cd14, Cd164, Cd200l1, Cd24a, Cd2ap, Cd81, Cd9, Cdc42bpa, Cdh1, Cdk19, Cdo1, Ces1d, Cgnl1, Chka, Cldn4, Cldn6,
Cldn7, Clk1, Clmn, Clps, Cltc, Clu, Cnot1, Cox6b1, Cp, Cpeb4, Crot, Csrp1, Ctnna1, Ctnnb1, Ctnnd1, Ctrb1, Cxadr, Cxcl1, Cxcl16, Cyp2d22, D17H6S56E-5, Dbi, Dcdc2a, Ddx17, Ddx5,
Dhrs3, Crp, Dnajb4, Dock7, Dsg2, Dstn, Dusp1, Dynlrb1, Ecscr, Eef1a1, Efhd1, Egr1, Egr2, Ehf, Lbp, Elovl7, Emp2, Enah, Enc1, Eno1b, Epb41l4a, Epcam, Erbin, Erdr1x, Erich5,
Errfi1, Ets2, F11r, F2rl1, Fads2, Fgfr2, Flrt2, Fmo1, Fmo2, Fnbp1l, Fos, Fosb, Fxyd3, Gab1, Gabarapl1, Gabrp, Gadd45b, Gas6, Gata6, Gja1, Gm13363, Gm15466, Gm3579, Gm5643, Gm6682,
Gnb1, Golim4, Gsta3, Gsta4, Gtf2a1, Gtf2i, H3f3b, Hbegf, Hes1, Hhex, Hivep1, Hmgcs1, Hmgn1, Hnrnpa1, Hnrnpa3, Hnrnpab, Hnrnph1, Hnrnph3, Hnrnpu, Hnrnpul2, Hsp90aa1, Hsp90ab1, Hspa8, Ier2, Ier3,
Ift43, Ift57, Igk-V4, Irf1, Itgav, Itgb8, Itm2b, Jun, Klf10, Klf6, Krr1, Krt18, Krt19, Krt23, Krt7, Krt8, Lama4, Lamp2, Lrrn1, Luc7l3, Lurap1l, Macc1, Maff, Mal, Mal2,
Malat1, Marcks, Pcm1, Mbd2, Mbnl2, Mboat1, Mcl1, Meis2, Mgst1, Mme, Myadm, Myl12b, Myl6, Myo1b, Nckap1, Nedd4, Nedd4l, Nfib, Nfix, Nfkbia, Nfkbiz, Ngf, Nhsl1, Nme5, Nrep,
Ocln, Osbpl3, Palmd, Pamr1, Pard6b, Pbx1, Pcna, Pdgfc, Pdgfd, Pfdn2, Phf3, Phldb2, Phpt1, Pik3ap1, Pkhd1, Pkn2, Pld1, Plet1, Plk2, Prkci, Pkd2, Prox1, Prss3b, Psmb4, Ptgr1,
Ptma, Ptp4a1, Ptprk, Rab7, Rad21, Rassf9, Rbm39, Rbm5, Rbms3, Rela, Rgs2, Rgs5, Rhob, Rhou, Rn18s, Rn28s1, Rn7sk, Rnd3, Zfp36, Rock2, Rsrc2, Rsu1, S100a10, S100a11, S100a6,
Scara3, Scarb2, Scarna17, Sdc4, Sema5a, Sema6a, Senp6, Serpinb6b, Sestd1, Sfpq, Sgms2, Spp1, Shtn1, Sirpa, Slc28a3, Slc35f5, Slc38a4, Slc5a1, Slc6a6, Smc1a, Smc3, Snhg5, Snora5c, Snorc, Snrpd3,
Sod1, Sorbs2, Sox9, Sparc, Sppl2a, Sptan1, Sptbn1, Sptlc2, Sptssa, Srek1, Srsf3, Srsf5, St3gal4, Stmn1, Syncrip, Tagln2, Tbca, Me1, Tcf7l2, Tgfb2, Tgfb3, Tgif1, Thbs1, Timp2, Timp3,
Tjp1, Tm4sf4, Tm9sf3, Tmem176b, Tmem230, Tmem45a, Tmsb10, Tnfrsf12a, Tpm4, Tra2b, Trim32, Trim44, Trp53bp2, Trp53inp1, Tshz2, Tspan12, Tspan7, Tspan8, Ttc3, Ttr, Tuba1c, Tug1, Ubb-ps, Ubc, Ube2e3,
Vim, Wfdc18, Wfdc2, Wsb1, Xist, Ywhae, Ywhah, Zbtb20, Zc3h11a, Zfand5, Zfp809

Down-regulated or lower (239):
Rgs1, Lat, Cd48, Rel, Ggh, Ly86, Il2rg, Gm5431, Arhgdig, Cytip, Ikzf1, Bcl2a1a, Sycn, Pax5, Gamt, Chac1, AW112010, Cd79b, Sla, St8sia4, Igk-V1, Lcp2, Gpr183, Ikzf3, Fkbp11,
Art2b, Cela3a, Defa15, Gpr18, Ssr4, Gmfg, S1pr1, Msrb1, Dock10, Ifi209, Themis, Ripor2, Msn, Nkg7, Ptprc, Ero1b, Trav7-4, Copz2, H2-DMa, AI504432, Rasgef1b, Cd28, Lcp1, Kmo, 9930111J21Rik2,
Pdia2, LOC433053, Slfn8, Stap1, Klk1b4, Cuzd1, H2-Ab1, Cd180, Acap1, P4hb, Cd53, Ifi203, Cd69, Arhgdib, Ms4a6b, Ctla2a, Reg3a, Thy1, Cr2, Fli1, Ets1, Ms4a4b, Sell, Arhgap15, Aim2,
Cd2, Cd4, Il2ra, Gbp9, Coro1a, Nckap1l, Ly6c1, BC022713, Gvin4, Ostc, H1f2, Cst3, Ctss, Apbb1ip, Rac2, H2-Ea, Ifi211, Igkv1-117, Tmed6, H2-DMb2, Defa17, Bank1, Slfn5, Erp27, Reg3b,
Sel1l, Itih4, Golt1b, Tspan13, Prss1, Inpp4b, Fcmr, Fcer2a, Sp100, Defa23, Gbp4, Gzma, Ms4a1, Phf11c, Reep5, Klhl6, Cd22, Cd93, Dock2, Hbb-b1, Cxcr4, Ell2, Dgka, Cd74, Lsp1,
Xlr4c, H2-Oa, Ang, Tmem97, Cabp2, H2-Aa, Satb1, Serp1, Pdia6, Tff2, Igkv1-135, Gpr65, Trim30a, Gpr174, Sec11c, Gm614, H2-Eb1, Rps27l, Ccr5, Srgn, Cd52, Dpt, Ifi47, Plek, Itk,
Ptpn22, Igkv6-23, Cckar, Reg3g, Slfn1, Gpr171, Cd3g, Rexo2, Plac8, Cmah, Itga4, Cybb, Ifit3, Ly6a, Tram1, Spcs3, Stk17b, Ssr3, Xcl1, Prss1l, Lef1, Mt2, Grap2, Mef2c, Prkcq,
Krtcap2, Dap, Fxyd5, Gimap6, Scd1, Prdx4, Ifi27l2a, P2ry10b, Sdf2l1, Slamf7, Igk-V28, Slamf6, Samhd1, Txk, Il1b, Bcl2a1d, Igkj1, Fcrl1, Csprs, Ggt1, Tmed3, Rgs10, Trat1, Tgtp1, Zbp1,
Igha, Ccl5, Il7r, Vtn, Asns, Ms4a4c, Amy1, Gimap3, Klk1b5, Gal, Reg3d, 1810009J06Rik, Tmed11, Sp140l1, Cd3d, Hbb-bt, Sp110, Gatm, Edem1, Hyou1, Creld2, Cd19, Serpini2, Hba-a1, Jchain,
Cd37, Gimap4, Fyb1, Laptm5, Slfn2, G530012D18Rik, Prss3, Try4, Myc, Selenos, Btk, Gngt2, S100a9, Tyrobp

Study: GSE34060
